Silenced gene: ODAD3
Species: Homo sapiens
Database: CM4AI KOLF21J CRISPRi Gene Perturbation Atlas, Harmonizome

Up-regulated genes (235):
MUC5B, CARNS1, AMER1, PIGH, PCDHA13, GGN, ZNF169, SLC26A1, GP1BB, PTK2, ANKRD53, ST18, FGF23, TRIM37, RIIAD1, ASB10, AVEN, ANKRD33, SERINC4, ITGA4, MYH7B, GH1, IL17B, GLRA3, OR56B4,
MSRB1, DES, REN, STAB1, TMEM176A, DLX2, RGPD3, HBA1, TGM2, APOF, PIK3C2G, TLR4, TXNDC8, TTLL4, DCAF12L1, OCM, ZAR1, CTSO, ORM2, SPCS1, TBX20, C20orf204, CLEC17A, ESPL1, MESP1,
IMP4, VXN, ANGPTL1, ECM1, BLK, TPH1, LARP7, SPINK6, VSTM1, PALLD, SMARCD1, CHRNB4, MAF, SLC30A2, PEAK3, NBPF8, C16orf78, COL6A6, JOSD2, KCNN4, SIX3, SNAP25, PCDHGA11, JAK3, C8orf90,
NRSN1, CHRNB3, TMDD1, ZBTB42, CNKSR2, MGA, AMN, COL5A3, SLC13A4, RGPD1, INPP5K, DUSP8, SPOCK2, PGF, SPDEF, DCST1, ZNF524, DUOX2, MINDY4B, DOK2, ENDOU, TMIE, BHLHE41, BPI, AGAP1,
ACTA2, LAMB4, EMC6, TMEM86B, S100A2, TMPRSS11D, LOX, TMEM275, TBPL2, CDC37, ANKRD17, CLDN5, UBR4, AQP9, TBXA2R, ZNF843, P3H1, STOML3, SLC5A9, MRPS14, CYP4Z1, ATP10B, LAPTM5, TF, TDO2,
GLMN, FAM228A, C5orf52, SLC32A1, FRYL, TRAF3IP3, SHLD1, TMEM150B, MAPK8, KLHL15, BDKRB2, RIMS2, TNFSF14, CPLX1, CEACAM8, OSGIN1, ATOH7, GPR33, UMOD, OR14A16, LCA5L, NFIX, NPFF, EPO, MB,
ZNF804B, HKDC1, SPATA31A6, NGDN, LRRC63, SLC22A8, CD48, PRDM7, KIAA1210, SUN3, CCNA1, NUTM2D, FGF4, AMDHD1, NCOR2, LRRC73, SPI1, HELT, PATE1, DRC1, H3-7, C2orf68, DYDC1, CRTAM, GOLM2,
CFAP99, DIRAS2, RNF17, SHOX2, SPNS2, TMEM191C, SLC25A34, IL22RA1, SETD4, WDR97, CHRFAM7A, ADAM29, HRG, FIBIN, FAM178B, PNMA8B, LY6G6C, ALDH8A1, SMARCE1, DNAJC6, KHDC3L, MAEL, DENND4B, LOXHD1, CRLS1,
VN1R1, EYA2, MCF2L2, TLCD2, GRP, NOL4, UCP1, CHN2, GCM2, OR6A2, CRYBA1, ANO10, CCDC198, ALG10B, ADRB3, RASSF6, MYO16, ZMYND12, MTFR1L, CTXN2, ZC3H7A, IFT80, TMEM184A, NDUFS7, EZHIP,
KRT3, BTNL8, TNFSF10, SPINK4, SLC6A17, ASCL3, GOLPH3L, HPD, GLB1L3, MYOCOS
